# ASNS

Organism: Homo sapiens
Source: Harmonizome dataset CM4AI KOLF21J CRISPRi Gene Perturbation Atlas
Set type: gene perturbation
Association: gene-gene perturbation associations by differential expression of gene A following perturbation of gene B
Measurement: gene expression by RNA-seq

asparagine synthetase (glutamine-hydrolyzing). The protein encoded by this gene is involved in the synthesis of asparagine. This gene complements a mutation in the temperature-sensitive hamster mutant ts11, which blocks progression through the G1 phase of the cell cycle at nonpermissive temperature. Alternatively spliced transcript variants have been described for this gene. [provided by RefSeq, May 2010] (NCBI Entrez Gene Database, 440)

Increased expression (237):
DBH, GPR37L1, ZNF441, PRTN3, S100Z, IGFBP7, VNN1, SLC35G5, HSD17B13, ZFP92, FYB1, GPRASP3, CLCA1, SGK2, FAM151A, ZNF436, SPAAR, CDH10, AVP, ALDH3B1, PRRX1, LTF, DDN, PDZD9, DUSP10,
TNNI1, PCDHA2, PRB1, TBX21, PLEKHG7, AKR7L, FBXL8, CTRC, PI16, RAX, PCDHB8, MMP10, GFOD1, SLC22A13, CLEC5A, TMEM89, SP6, SHE, MUC22, SLC37A2, BHMT2, IL2RG, MYO1G, ZAP70, OLIG2,
TDRD9, DOCK4, SSTR3, GPR26, ADAD2, TAL2, GIMAP7, LYNX1, ANKRD34A, TRPV6, TPSD1, KLLN, OASL, WHR1, CLDN11, GPR35, RHCG, TCERG1L, RD3, FRG2C, TAF9B, C1QTNF9B, RDH8, RAG2, ZNF726,
MT4, ZNF593OS, CD8B2, H2AC19, STPG3, NFILZ, MPIG6B, CBLIF, TBXT, ALDOB, GRAP, LY6K, ARMCX5-GPRASP2, SH3TC1, IL6, SCRT2, LRIT2, OLAH, OR6C2, CLDN9, ARL5C, PTPRH, C1QL2, ADGRB1, SAA4,
MAGIX, TBX10, CSAG3, LRRN4CL, PCDHGC4, GPR85, TAS1R1, OR2D3, ALG10B, GGT5, NLRC3, MAGEA2B, KCNK4, OR56A3, SUPT20HL2, OTC, BTNL3, HSPA1L, CYP1A1, KAZALD1, ITGBL1, EBF2, PCDHGB5, PLGLB2, WDFY4,
PDCD1, PHOSPHO1, WFIKKN2, HP, CABP5, GP1BB, VAX1, NPFFR1, MAB21L1, GABRR1, LHX2, BCL2L15, CLEC1A, RAB6C, POU4F1, SPATA19, KCNA2, KCNA5, TM4SF19, LHX5, SIGLEC15, DMRT1, CGB7, IFNL4, LMOD2,
COX7B2, ALOXE3, VWA3B, KLK2, HK3, CHIT1, CHST7, NXF2, COL22A1, CLCA2, ABRA, IL10RA, ISLR2, RNF148, TGM5, SLC38A11, NLRP5, AOC1, FOXG1, OR51I2, ANKRD30B, FGF10, SLC22A6, ZNF804B, PATE1,
LVRN, SLITRK1, CRYAA, SNTN, FGF17, BTBD16, ACTN1, INHBC, MOGAT3, NPIPB15, PHYHD1, RBM39, USP46, MAP3K7, DNAH5, AFAP1, ZBTB16, USPL1, TLCD2, ADTRP, PCDHA7, LMOD3, RIPPLY2, KRABD5, ZBTB37,
RBMS3, FOSL1, ARAP2, IFI27L2, SH3D19, LRRC37B, SEC23A, CD99L2, METTL15, ILRUN, GPR176, AP2A2, SCOC, METTL8, ARHGAP40, PLAAT5, FANCB, DNPH1, MRNIP, ZMYND8, EIF2AK1, MFSD8, ASPN, ZRANB3, VPS37C,
BAIAP2L2, CFAP74, DERA, GLI2, IRX2, RNF145, ATP11C, HVCN1, ZFP14, CPSF3, RALY, PGM3

Decreased expression (127):
NPAP1, MANSC4, VILL, SCARA5, SYCE3, EXOC1L, PAX5, SIRT7, POSTN, PTGER4, LCN15, CPB2, ETV7, NMUR1, RASGRF1, FRMPD2, MRPL53, WNT3A, IZUMO3, LOC124906010, VEGFD, MISP3, USP2, CD300LF, STX11,
SPRR2F, HSBP1, SEMA3G, PDE1B, DDX60L, NDRG1, TERF2IP, CLCNKA, CMTM2, RSPH10B2, EXTL1, SMIM23, CBX8, TEX19, NPPA, XKR3, CFAP126, MEPE, SP140L, LY6G6C, GPR146, MZB1, LCMT2, PPP1R9B, PARP12,
PRPF31, GEMIN5, RPS19, ZFYVE19, CARHSP1, SYNE4, RPL14, ANKRD39, FAM3A, MEIOB, EMILIN1, IGSF6, PNCK, PLXDC2, MARCKSL1, OSBPL11, IER5, STX3, EIF5B, MEMO1, YTHDC1, TMED8, EXOSC7, TRIM13, CRYGB,
ACADL, GSG1, PRSS53, SLC15A1, UFSP1, GBA1, SPDYE16, RBM20, NET1, SLC7A14, DCC, DKK2, BRD4, NAALADL2, CDCA7, TMEM120B, ELMOD1, B3GALT4, SNRNP25, SELENOP, HPF1, ZNF626, MED24, KANK2, DBR1,
ARL15, TIMM21, TCTN3, DUSP6, KCNG1, PNPLA6, GRAMD2A, MRFAP1L1, CHGB, YIF1B, KRT8, MED27, ABCC6, JAG2, MXRA7, ARHGDIA, SMIM3, TUBA1A, NRBP1, PIGH, EEF2K, YY1, TMEM106B, DCAF12L1, UBE2Q2,
SNRPC, LGR6
